Organism: Homo sapiens
Source: Enrichr library Proteomics Drug Atlas 2023
Set type: proteins whose abundance changes after treatment with a compound
Resource: https://www.nature.com/articles/s41587-022-01539-0

Up-regulated or higher (143):
ZNF655, RPUSD1, VMA12, REX1BD, SMIM19, ZGRF1, BAHCC1, ZNF317, NDOR1, MBP, TUBGCP5, TMEM131L, PLEKHH2, CALU, VASN, MKS1, JMJD8, ZBTB8A, AMPD1, MLX, ZNF460, ERICH1, C2CD3, CNTLN, STK17B,
DNMT3B, ZNF304, GTF3A, DDX4, SETD5, COL17A1, SPNS1, MGA, BRWD3, NPHP4, USP19, NHSL1, SNAPC2, MDM2, OPHN1, TCTN2, NOL3, PKHD1, R3HCC1L, FKBP1A, SPATA2L, PARP9, GTPBP8, LMTK2, ZNF227,
SLC7A2, TRMO, ZMYND19, SEPSECS, CSNK1D, RBM41, RPGR, ADCY10, GDPD1, SH3BP2, ACTBL2, HHEX, RNF19A, LYSMD2, BCL2L12, ICA1L, DCLRE1B, ZEB1, RSAD1, ATL1, ZNF236, ARL14EPL, CCDC85B, NGLY1, ZNF324,
PMS1, TRIML2, ATM, CCDC77, PLAAT3, TTC7A, GPANK1, FUT1, TOX2, ATG4D, KCTD20, NADK, ALKBH7, CCND3, TMEM160, F3, DDX11, JADE1, DYRK2, MRC2, ATXN3, FSD1L, HDAC8, SOS2, RBPJL,
KIF26A, ZFP36L2, ZNF414, CETN3, NDUFAF6, DIPK1B, ROS1, RAB40C, CDKN3, UBE2A, DEPDC1, CRADD, OGG1, ENC1, SLC10A4, ARHGAP42, ARMC5, ELK1, TET2, SCARA3, LMOD1, UHMK1, VWA5A, RAD52, ZNF780A,
KCNAB2, ELFN1, DCAF15, KMT2B, DCLRE1A, NABP1, PMS2, FAM110C, KLHDC3, YBX3, STYK1, ZNF691, TSPAN9, NCOR1, TOB2, CEP57, NR1H2, RXRG

Down-regulated or lower (147):
ABCC10 ABHD18 ABHD4 ADGRG1 ADIRF ADM AGA ALDH3B1 ALG3 APBB1 ARHGEF28 ARSD ASB8 ATOX1 ATP5PF BANF1 BCDIN3D BLOC1S2 BORA CCDC57 CD99 CDA CDC25A CDON CECR2
CELSR1 CMTM4 CR2 CRYBG2 CSNK1G3 DAAM1 DAD1 DBNL DCBLD1 DNM1 DTX3L DXO EIF4EBP1 ELOVL6 EPHX4 EVI5L FBXL8 FGFR2 FSIP2 FTH1 GALNS GAS2L1 GATA2 GLRX GON7
GSTO2 HAL HEMK2 HINT2 HIPK3 HOMEZ HTD2 IFIT3 IFT70B IGF1R IGFBP3 JOSD1 KDF1 KLF4 LAMTOR2 LGALS1 LGALS3 LRFN3 MED10 METTL4 MICB MID1IP1 MPV17L2 MRPL12 MSRB2
MYBL1 NAA38 NEIL1 NEU3 NFKBIE NR4A2 NRM OSBPL7 OTX1 PAQR4 PCDH1 PIGL PLEK PLPP6 PLXNB1 PON3 PPP1R16A PRDM10 PXMP4 QTGAL RAB19 RAB33B RABEP2 RASAL1 RMDN2
RNASE4 RNF146 RNF41 RPP25 S100A11 SAMD4A SLC25A39 SLC2A13 SLC31A1 SLC35B3 SLC35F2 SLC38A12 SLC49A4 SLC61A1 SLFN5 SMIM26 SNTB1 SPTBN5 STK40 SYK TANC2 TFPI TIMP3 TMCC1 TMCO4
TMCO6 TMEM129 TMEM263 TMEM40 TMOD1 TMUB1 TP73 TRIM62 TSPAN3 TSPAN33 TTC17 TTC9 ULK1 USB1 VPS54 ZBTB45 ZBTB49 ZNF431 ZNF440 ZNF524 ZNF57 ZNF652

Gene list: Undecanoic Acid
